Organism: Homo sapiens
Source: Harmonizome dataset LINCS L1000 CMAP CRISPR Knockout Consensus Signatures
Set type: gene perturbation
Association: gene-gene associations by differential expression of gene A following perturbation of gene B
Measurement: gene expression by L1000 assay

Increased expression (248):
SNAP25, BEX1, SERPINA1, SYT1, FKBP11, BASP1, NTS, PAK1, RERE, RTN1, DCLK1, OLFM1, TFPI2, AKR1C3, CHGB, NID2, CDC20, SERPINI1, DNAJC6, DKFZP586I1420, PPP3CA, NMNAT2, GRIA2, PTP4A2, ATP8A1,
LRP8, NAP1L3, NELL2, SV2B, TLR4, MYT1L, AFF1, PRC1, MICAL2, IKZF1, CNTNAP2, AGL, ZBTB38, JADE1, SPEN, HMGB2, SLC25A13, RPS4Y1, PARM1, IRS2, ITPR1, ADCY1, CCNF, ENPP1, ING3,
HMGN5, CBX5, KRT17, CPB1, ASPM, MEF2C, CADM1, KDM5A, CEP57, SUV39H1, PFN2, ELMO1, CXCL13, TGFBI, KDM5D, SIDT2, SYNJ1, SGCG, SLC37A4, UCHL1, CTNNAL1, CENPU, NPY1R, TMEM106B, MAGEA3,
AGTR1, CLGN, TMX4, PELI2, SPINT2, VOPP1, KLF9, RBM15, GTF2H2B, AIM2, SFN, NEO1, GTSE1, PRKCZ, PCSK1, NUP50, HK2, TSPAN7, ALDH1A1, DYNC1I1, RXRA, MCTP1, SH3GL2, MAD2L1, PRKCB,
ENO2, FADS1, COL5A2, EIF1AY, STMN2, RPA3, MARCHF1, UPF3A, PBLD, CST3, SNAP91, LMO3, BAZ2A, GOLIM4, FAM234B, MAN2A2, RABGAP1L, XYLT1, DNAJA3, CENPE, TIAM1, SCD, HOXC10, NAAA, ITPK1,
PCSK2, TRIB2, PLOD2, NPTX1, CDK13, ANKRD17, KRT6A, APOBEC3B, FLOT1, WWOX, SLC26A2, DAPK1, DBF4, LAPTM4B, SLC17A7, PTBP2, CHD1, ST18, MTF2, RSRP1, FASN, MRPS2, SYNE1, PPM1B, SUN1,
CDKN3, NCAPG, FBXO5, GSE1, PF4, SRC, BRCA1, SAP30, PRKAR2B, KCNJ16, FRS2, ACAT2, PLXNC1, KIF18B, FUCA1, MIOS, TACC3, KIAA0513, INA, SCG5, MRTFB, VCAM1, BRD3, GARRE1, IFT25,
NPTXR, GPRC5A, NAP1L2, ICMT, SLC7A1, CCNA2, TSEN2, OGT, SLC26A3, RUFY3, PTTG1, CHMP6, NRGN, RAP1GAP2, HMGN3, CREB3L2, QKI, H1-2, PNISR, CA12, PHIP, CTPS1, AGR2, C2CD5, TENT5A,
GABRA1, IRF4, FAIM, P4HTM, MYBL1, KIF1B, AGO3, ZBTB20, EZH1, ZBTB35, TULP4, TMT1A, GALNT2, KCND3, ATP1A3, PNKP, ACACA, MARCHF6, CRHBP, SPOCK1, HERC1, SIK3, GPI, STC2, GSPT2,
RAB6B, MMP1, PAN2, KLHL21, SLC16A1, CEP15, EML3, VRK1, GNAS, THAP12, SLC7A8, KYNU, PHF20, ENC1, NSG2, HMMR, NPTX2, RAB20, SPR, KIF2C, RGS4, PBX1, SCN3A

Decreased expression (249):
RGCC, IGFBP2, AZGP1, ATF3, HOPX, CCN2, ECM1, PODXL, ITGA6, ALOX5AP, MME, ANXA3, NT5E, XIC, SRPX, PHLDA1, MOXD1, DCN, KRT15, MATN2, FILIP1L, CCL20, DES, TACSTD2, SCGB2A1,
PROM1, PDLIM2, RBMS1, RTN2, YIPF5, PLLP, HPGD, ZFP36L1, IL32, TNNC1, HBEGF, KLK11, TNNT1, IFITM3, IFI6, CD55, VPS72, STAP2, LCP1, ABLIM1, FPGS, CXCL8, FABP4, CD99, ITGB2,
HLA-DRA, NELL1, FBLN5, LAPTM5, CX3CL1, MGLL, PLIN3, SFRP4, HMOX1, TFAP2C, RASSF2, EMX2, WWTR1, ACOT9, GABRP, FERMT1, CTSD, MYBPC1, SYNM, SLIT2, S100A8, AOX1, TMEM204, BAX, ZKSCAN1,
MMP10, TICAM1, MCL1, SERPINB5, LCN2, CD52, CYTL1, PDGFD, LRRC17, RFTN1, LDLR, RAD23B, ITPKB, TNFAIP3, RPS6KA3, LPAR6, ZNF185, SPRY2, KLF6, CH25H, LGALS4, MYL12A, TRIM16, MYO6, PERP,
XPO7, MTUS1, PSAP, FLNA, KLK10, PIP5K1A, UXS1, CYB5R2, SPON2, VAMP8, WLS, OSR2, LTB, DLST, H1-0, EFEMP1, S100A11, APH1A, PAPSS2, ISLR, ACKR3, GYPC, EPHB4, UBE2E3, CD74,
CRK, MTMR11, SPRY1, KLF4, AMOTL2, TNNC2, LYZ, EXT1, ETFB, EIF2S3, TNNI2, GSTA4, ENAH, MMP2, RSL1D1, NIP7, EHF, MYH3, PACSIN3, TARP, LAMB3, NPDC1, PFKFB3, TUBB2A, IL10RB,
DSC2, CRABP2, KLF5, PTGER4, TPM4, CLDN7, LRRN3, IRF6, NIBAN1, C1QA, TMED9, CKM, EPS8L2, SPP1, JPT1, F2RL1, IER3, BAALC, GAS1, CALML5, MXRA7, RUNX1, EGR2, BPHL, ARHGDIB,
IGF1, NKX3-1, SAMD4A, MB, TNNI1, RAB25, DHRS3, ACTG2, CD81, PAM, ALDH1A3, DFFA, ADGRL2, STUB1, HEY1, TXNDC9, RIPK4, DPP4, MUC16, AOPEP, TAGLN2, MREG, LIMCH1, YES1, SMARCD2,
HLA-B, TWF2, PTPRK, ZFHX4, DDX60, FZD6, ZNF706, IFI27, OGN, MYL12B, ITGA2, SLC43A3, IARS2, NDRG1, ADAT1, MED6, HLA-F, CTNND1, GRAMD2B, HLA-DPA1, MEIS2, EXPH5, SCNN1A, CYP4B1, LAMP3,
KDM3A, MYL1, EHD4, IL17RB, STK10, CTSS, KCTD12, IL1B, SUPV3L1, THBS4, AP1S1, ARPC3, EML1, CNTN1, ROBO1, DSP, KLK8, PSMD9, RFNG, C1R, PSMB8, AAMP, RXYLT1, RARRES2

Gene set: PYGB
phosphorylase, glycogen; brain. The protein encoded by this gene is a glycogen phosphorylase found predominantly in the brain. The encoded protein forms homodimers which can associate into homotetramers, the enzymatically active form of glycogen phosphorylase. The activity of this enzyme is positively regulated by AMP and negatively regulated by ATP, ADP, and glucose-6-phosphate. This enzyme catalyzes the rate-determining step in glycogen degradation. [provided by RefSeq, Jul 2008] (NCBI Entrez Gene Database, 5834)
Link: https://ncbi.nlm.nih.gov/gene/5834
